Organism: Rattus norvegicus
Source: Enrichr library Aging Perturbations from GEO
Set type: genes differentially expressed between older and younger samples
Resource: http://www.ncbi.nlm.nih.gov/geo/

Up-regulated or higher (285):
Acsm2, Acta1, Actr2, Agxt, Akr1a1, Akr1c1, Akr1d1, Aldoa, Amy1, Apoa1, Apoa5, Arg1, Arpc5, Atf5, Atp5mc1, Atp6v0c, Azgp1, B2m, Bst2, C1qa, C1r, C1s, C4a, C4bpa, C4bpb,
C5, C6, C8a, C8b, C9, Calm2, Calr, Cavin3, Ccl6, Ccl9, Cd5l, Cd63, Cd74, Cdh1, Cfb, Cfh, Cfhr1, Cfi, Clec4f, Col18a1, Col3a1, Cp, Cpb2, Cpt1a, Creb3l3,
Crot, Crp, Cryab, Csad, Csrp1, Ctdsp2, Ctnnb1, Ctsb, Ctsl, Ctss, Cxcl12, Cyb5a, Cyp2a1, Cyp2c13, Cyp2c6, Cyp2d1, Cyp4a3, Cyp4a8, Cyp8b1, Dap, Dhcr24, Dsc2, Ech1, Eci2, Eci3,
Eef1a1, Eef2, Eif1, Eif3h, Eif5a, Enpp2, Errfi1, Ets2, F11r, F9, Fads1, Fam120a, Fcer1g, Fgb, Fgl1, Fhl1, Fmo5, Fn1, Ftl1, G6pc1, Gde1, Gjb1, Gjb2, Glrx, Gpnmb,
Grn, Gucd1, H2az1, Hamp, Herpud1, Hmgcs1, Hmgcs2, Hmgn1, Hpx, Hrg, Hsd17b2, Hsd17b6, Hspb1, Ifi27l2a, Ifitm1, Ifitm3, Igfbp1, Igfbp4, Igfbp7, Igg-2a, Itih4, Klf9, Klkb1, Kng1, Kng2,
Krt18, Krt8, Lbp, Ldha, Lgals3, LOC100360491, Cfhr2l1, LOC100360828, LOC100910973, LOC366772, Rbbp4, LOC683399, Tcim, Rps2-ps42, LOC690768, Ltc4s, Lurap1l, Lyz2, Maob, Mat1a, Mbd2, Mfsd2a, Mgp, Mrfap1, Msmo1,
mt-Co1, mt-Nd3, Mt1a, Mt2, Mug1, Myl1, Myl12a, Myl12b, Myl6, Ndfip1, Ndufa1, Nfkbia, Npc2, Npm1, Nr1d1, Nr1d2, Nucleolin, Nudt11, Oaf, Oaz1, Orm1, P4hb, Nupr1, Pck1, Pecr,
Plaat3, Plac8, Plin3, Ppia, Ppp1cc, Prlr, Psap, Psmb8, Psmb9, Ptp4a1, Pzp2, Rdh7, Retsat, Inhca, C13h1orf115, Rbbp4l1, Rnaset2, Rpl10, Rpl17, Rpl18, Rpl18a, Rpl23a, Rpl26, Rpl27, Rpl28,
Rpl29, Rpl31, Rpl34, Rpl41, Rpl5, Rpl6, Rplp0, Rps11, Rps12, Rps14, Rps17, Rps18, Rps2, Rps23, Rps27a, Rps28, Rps3, Rps3a, Rps4x, Rps5, Rps6, Rps9, RT1-Ba, RT1-Bb, RT1-Da,
RT1-Db1, Rtn4, S100a11, S100a9, Sat1, Scpep1, Sdc4, Sdcbp, Sds, Serinc1, Serinc3, Serpina10, Serpina3n, Serpina7, Serpinc1, Serpinf2, Serping1, Slc13a3, Slc25a25, Slc27a2, Slc2a2, Slc37a4, Slc38a2, Slc38a3, Slfn3,
Smpdl3a, Spint2, Sptan1, Sqstm1, Stat3, Sult1b1, Sypl1, Thrsp, Tm4sf4, Tmem123, Tmem150a, Tmem176a, Tmem176b, Tmsb4x, Tnnc2, Tob1, Ttpa, Tuba1c, Txnip, Ubb, Ubd, UGT2B17, Unc5cl, Uox, Vamp8,
Vapa, Vcp, Vim, Wfdc21, Xbp1, Ywhae, Ywhaq, Zfand6, Zfp354a, Zwint

Down-regulated or lower (315):
Ndufs7, Cyp4f4, Hagh, Gpx1, HIST1H2BH, Dusp6, Pgpep1, Cd81, Stac3, Nr1h3, Foxa2, Anks4b, Ppp1r3b, Fasn, Alad, Hjv, Ndufb9, Glud1, Fmo1, Bphl, Cmpk1, Egf, Akr1c12, Nnt, Aqp8,
Echs1, Id2, Pnrc1, Ethe1, Amacr, Serpina3m, Slc17a1, Clpx, Gsto1, Rbp4, Hal, Kmo, Sord, Khk, Iscu, Abcd3, mt-Nd2, Slc38a4, Rab5if, Tecr, Ephx1, Actb, Ugt2b1, Tsc22d1, Bhmt2,
Cers2, Nfe2l2, Angptl8, Fh, Acsl1, Aldob, Apon, Obp3, Atp5f1e, Hspe1, Dcxr, Ddt, Gamt, Adtrp, Acly, Pygl, Dpt, Srd5a1, Slc26a1, Cyp4f1, Ces1e, Cyp2c11, Ugp2, Creg1, Insig1,
Bkgd, Coxfa4, Cyb5r3, LOC100361467, LOC680367, Nipsnap1, Fkbp4, Papss2, Dnajc19, Dhcr7, Hmgn2, Slc17a3, Hsd17b10, Sdhc, Ndufc1, Hgd, Psmb5, Rps21, Manf, Tubb2a, Rps19, Aqp9, Adh1c, Prxl2a, Ces1d,
Apoc2, Entpd5, Ndrg2, Otc, P2ry2, Dhrs7, Cps1, Agpat2, Gulo, Msrb1, Ttc36, Chpt1, Ndufb3, Slc22a1, Dcaf11, Kyat3, Ambp, Aldh4a1, Lipc, Mtarc1, Apoc3, Pgk1, Chdh, Aass, Ddah1,
Dpys, Ppp2r2a, Ca3, Hbb-bt, Mgst2, Mgst1, Cyp2d3, Lect2, Apom, Pgrmc1, Cyp2d2, Bhmt, Mup4l1, Btg1, Sgk2, Sephs2, Adhfe1, Rcan1, Selenot, Gpt, Zfp36l1, Hpd, Insig2, Mpst, Mgmt,
Cyp2c23, Larp4b, Fdx1, Qdpr, Kynu, Ndufa12, Tmem140, Ppp1r3c, Hao2, Ftcd, Cox7a2, Atp6v1d, Gc, Agmo, Cyp2a2, Coq8a, Hsp90aa1, Uqcrq, Aadat, Fabp7, Rbfa, Gnmt, Srp14, Oat, Hibadh,
Mif, Glrx3, Bckdhb, Syne2, Lonp2, Commd3, Aldh9a1, Bbox1, Acsm1, Cox8a, Mgst3, Sult1a1, Glo1, Xdh, Sccpdh, Gsta3, C8g, Spink1, Tst, Sdhd, Gls2, Aldh1l1, Hsd11b1, Sult1e1, Apoc1,
Cyp3a18, Chchd10, Gstz1, Gbe1, Grhpr, Pebp1, Apoa2, Serpina4, Ndufb5, Aars1, Pah, Pon3, Nit2, Dgat2, Cyp27a1, Fah, Ugt2b15, Cyp3a2, Srebf1, Slc22a30, Abcc2, Cth, Atp5mg, Mocs2, Cyp2c22,
Decr2, Uqcr10, Tcp1, Ces1f, Hsd17b11, C1qtnf3, G0s2, Ubxn4, Ndufv2, Apoe, Cyc1, Tmbim6, Gsta5, S1pr1, Stard13, Glrx5, Ccs, Map2k3, Abcb1b, Mcfd2, Ugt1a7c, Hacl1, LOC501038, Hsd17b12, Cyp2e1,
Cyp1a2, Cyp2c12, Acox1, Anp32a, Aox1, Ass1, Rup2, Rida, Gstt1, Hes6, Cisd1, Gck, Aldh1a1, Pxmp2, Adk, Cd164, Ces1c, Uqcrc1, Gcsh, Ugdh, Apmap, Lipa, Chchd2, Scd, Gckr,
SLCO1A2, Vkorc1, Rnf125, Tgfbi, Prodh2, Ccng1, Cdh17, Rexo2, Dmgdh, Mttp, Adi1, Mdh1, Tmem97, Inmt, Cdkn1a, Ivd, Tuba4a, Cnbp, Prodh1, Acss2, Ahcy, Mpc1, Rpl19, Angptl3, Akr7a3,
Ybx1, Nxpe4, Afmid, Aadac, Slc13a4, Osgin1, Cyp2b2, Ppa1, Hp, Tkt, Acox2, Gsta1, Ahsg, Pon1, Gstt3

Gene set: Rat liver 11 months vs 18 months GSE11097 aging:199
Study: GSE11097
